Organism: Homo sapiens
Source: Harmonizome dataset CMAP Signatures of Differentially Expressed Genes for Small Molecules
Set type: small molecule perturbation
Association: gene-small molecule associations by differential expression of gene following small molecule perturbation
Measurement: gene expression by microarray

Increased expression (100):
ABHD18 ACOX1 ACOX3 ALG12 AMDHD2 APOLD1 APP ARMC7 BAZ1B BICD1 CAMK2G CCL20 CCT8 CD84 CDC14A CDC25C CDKAL1 CDS2 CEACAM6 CLTA CPVL CRYL1 CTBP1 DHRS12 DNAJC1
DNAL4 DOCK5 DRG2 DTX2P1-UPK3BP1-PMS2P11 EIF1 EPHX1 EVA1B EZR F11R F5 FAM163A FLT4 FNTB GCFC2 GLIPR1 GM2A IGL INCENP ITSN1 KDM4C KDM8 KPNA6 KRT24 MAGOH2P MAP4
MAPK1IP1L MARK4 MINDY1 MLH3 N4BP1 NCS1 NFKBIB NMT2 NPM3 NR4A1 OSGEPL1 PALLD PAOX PAPSS2 PCGF2 PGAP1 PHF20L1 PIP5K1A PLCB3 PLCG1 PLK4 POFUT1 POU3F2 PPP5C PTGER4
PTPRB PWAR5 PYGB RABEPK RASGRP2 RHBDF2 RMND5B RNPEPL1 SCAI SIGLEC7 SLC29A3 SLC38A7 SMAD5 SOX12 SUSD4 TAF15 TAX1BP3 TRAF1 TRIM3 TSPAN2 TSPAN32 TTC38 TUBG2 UNC119 VEGFA

Decreased expression (100):
ACTR3B ANAPC2 APOBR BBC3 BCL7B BICRA C1QTNF3 CEP97 CHMP1A CLEC4E CLSTN1 CPSF7 DDX54 DOLK ERN2 FAAP24 FAM50B FAM53B FES FGR FMNL1 FOSL1 GBF1 HDAC5 IFI6
IFT81 IL4R INPPL1 ITGAL ITPRID2 JUNB KCNK5 KLF2 KLHL21 LAX1 LRRC37A3 MAP3K11 MAP3K20 MAP3K8 MAPK3 MAST3 MUM1 NAGPA NHERF1 NT5E NT5M OCEL1 OSTM1 PDGFD PIAS3
PLA2G12A PLTP PNOC POLR3E POR PPP4R3B PROSER1 PTPN4 RBL1 RHOBTB1 RNF2 RPA4 RPAP1 RPS6KA4 SEC31B SERINC5 SERTAD3 SETD6 SIGIRR SMG1 SNX16 SPATA7 SPATS2 SPECC1L STBD1
STEAP3 STIM1 TBX19 TEDC2 TMA16 TOR4A TRPM2 TSPYL2 TUBA3C UBE2NL ULK1 UPP1 USP5 VANGL1 VPS8 WDR91 WT1-AS WWC3 XPNPEP3 ZNF10 ZNF212 ZNF282 ZNF536 ZNF551 ZNF747

Set: valproic acid-1163
